Organism: Homo sapiens
Source: Harmonizome dataset Carcinogenome Chemical Perturbation Carcinogenicity Signatures
Set type: small molecule perturbation
Association: gene-small molecule perturbation associations by differential expression of gene following small molecule perturbation
Measurement: gene expression by L1000 assay

Increased expression (198):
VAT1, FHL2, TRIB3, INPP1, SQOR, TXNRD1, CTSL, NANOS3, SQSTM1, ARHGEF2, TRIB1, GARS1, PPARG, CEMIP2, FOSL1, ZFP36, DRAP1, CDPF1, RAP1GAP, IER3, MAPK13, UBQLN2, TIPARP, RTCA, PHC2,
ARHGAP12, FAH, EGR1, GNAI1, SERPINE1, KIFBP, ASNS, POLD4, EIF4G3, SARS1, TRIP4, RALB, EXOC1, SNX16, CHIC2, CLIP1, MTHFD2, UBE2A, PSMD2, MTCL1, STXBP3, SPSB1, IL4R, REXO2, MOSPD1,
SERPINB8, PDCD6IP, GTPBP2, LOC128125814, AARS1, RRAGC, DYNC1H1, SLC25A16, STX12, GRB10, NUP58, WDR44, LOC127933115, ELOVL1, COQ10B, PPP1R15A, STX1A, KIAA0319L, GDI1, TNFRSF21, MVP, ACOT9, RBCK1, MIDEAS, MINDY3,
RNF111, ATF3, EPN2, YARS1, SH3GLB1, TERF2IP, MICAL1, PELO, AOX1, CCNDBP1, BCAR3, TALDO1, DUSP5, MGLL, PYGB, ALAS1, HDAC4, CIB1, PMAIP1, PCDHB11, NUDT9, RCBTB1, PRSS3, CARS1, FNTA,
EIF6, MACF1, WDR13, RHOC, HKDC1, ITPKC, CSRNP2, BECN1, IFRD1, PDE1A, FAM50A, ADAM9, GFPT1, EFL1, ETFB, KDM6B, DUSP6, FRY, WARS1, WSB2, ATOSB, PPP2R5E, VWF, DNAJB14, QSOX1,
DYNC1LI1, MAST4, ZMYM2, TM4SF1, BAZ1A, CSGALNACT2, ATXN2, YIPF4, GBE1, EIF4EBP1, GCLM, DLGAP3, CLPX, MKLN1, PCNX1, TACC2, RAB3B, ITGAV, UBAP1, MYC, RPH3AL, ETNK1, VLDLR, KCMF1, MYH9,
SYNRG, PTK6, TBC1D8, ACVR1, ACADVL, VPS4B, DENND4A, S100A11, RPS6KA2, LRRC41, TUT7, GAK, STBD1, ACTR10, AKR1C3, WDR47, MAP1LC3B, JUN, AOC3, MTX2, MARS1, SKIC2, CTC1, NQO1, GPX2,
XPNPEP1, VPS37C, MAP7D1, MYOF, ARFGEF1, RAB9A, ZNF750, ANKRD12, ABHD18, HMGCL, YIPF1, SPRY4, ZEB2, BCL10, TRIM8, HADHB, LAMB1, PPP1R12A, CNKSR3, NPC1, ZFAND5, CTSA, SHC2

Decreased expression (291):
BIRC5, OIP5, THAP11, CCNB1, FDFT1, TK1, CDK1, MCM3, CDC45, CCNA2, LBR, TOP2A, CENPE, KIF4A, KIF15, NUSAP1, KIF20A, NUDT1, KIFC1, HMGCS1, UBE2C, ZWINT, SPC25, CCNB2, HMGCR,
PECR, TMEM97, CDC20, ASF1B, ZDHHC6, NUP85, FEN1, TRIP13, EZH2, SPAG5, PSRC1, HMMR, PIMREG, KIF11, HAT1, VRK1, AUNIP, RFC4, DLGAP5, MAD2L1, GINS2, GINS1, AURKB, EXO1, HMGN2,
PLK1, CDC25C, NEK2, HMGB2, TRMT5, POLR1A, ASPM, CYP51A1, SOAT2, TTK, LMNB1, DHFR, MCM10, PAGR1, NCAPD2, B4GAT1, MCM5, RPA3, HMGA2, MNS1, NCAPH, HACD3, SPDL1, MIS18A, RFC3,
PTTG1, PROM1, PSMD10, SCARA3, CDC6, MATK, CDCA3, BORA, NCAPG2, SLC37A4, FN3KRP, FANCC, DTYMK, DEPDC1, H2AX, FANCI, SESN1, TPX2, EPB41L2, UXT, PSIP1, MCM7, KIF18B, MKI67, GDPD5,
IDI1, HAUS7, CENPA, H2AZ2, STMN1, CENPU, SNRPA, TAF5, ELSPBP1, SRSF2, FIRRM, CENPI, HJURP, CHRNA5, NDC80, CDCA4, CDCA8, RACGAP1, DSCC1, SERPINA4, MCM6, CCNF, MRM2, NUP107, TEDC2,
ATAD2, PPP1CC, FOXM1, MSH2, SRP9, P4HA1, MYBL2, DBF4, BRCA1, CKS1B, RFC2, PRC1, KIF22, RRM1, SLC25A1, DHCR7, KIF18A, ALG12, MVD, CHAF1A, PARP1, NUP155, GINS3, TBC1D31, ERCC6L,
JMJD6, HADH, KIF23, NDUFS6, UGT2B10, ZWILCH, HIRIP3, DUT, SLC17A2, NLRP4, AURKA, TROAP, PARPBP, ADI1, CDO1, HMGN3, THOC1, PGAM4, SUV39H1, TEX30, TM7SF2, ITGB2, BLM, CSE1L, NELFCD,
TTC13, RBMX, DPM1, CSRP2, WDR76, CDC23, LSM3, MSMO1, CENPM, SLC2A4RG, PBK, TDP1, DDX46, CDK2, POLE3, PLK4, COG7, NR2F6, POLE, CEP131, PDZK1, ELOVL6, CKAP2, RAD51AP1, HMGB1,
HSPD1, KLHDC2, SLC35A1, IFITM3, SLCO4C1, ACSM5, FBXO5, PGM1, DCK, RBBP7, POLA2, SHMT1, SDF2L1, PDK2, MSH6, CDT1, TECR, FZD7, CHAF1B, PARD6A, PGRMC1, ITGB3BP, SKA1, SQLE, CDKN3,
GPS1, BGLAP, BNIP3, POLD1, PSMC3, EIF3E, RPS4Y1, IL11RA, ADISSP, NPY1R, TM9SF2, KBTBD4, RUNX3, GGCT, PDIA6, MELK, MOCS3, KLHL26, POGLUT2, MCM4, IFITM1, LSM6, FTCD, ALG6, GINS4,
XRCC1, CNPY3, GALK1, MCRS1, PTMA, NAE1, CYP7A1, GLO1, DAPK1, UBR7, ERI3, CBX5, RNF138, MRPL11, NUCB2, CENPN, MYO19, TMEM106C, CARHSP1, COMMD9, RBM23, FAM111A, ARHGAP11A, TIMM8A, AKR1D1,
CER1, MGMT, ADH5, PHF10, SPOUT1, TRAIP, TMPO, WRAP53, GLUL, ITGAE, HACD2, ERI2, SPCS2, NUCKS1, KLHDC3, PARP2

Set: CRCGN015_HEPG2_48H:B12
sulfuric acid compound with 2-methyl-1,4-benzenediamine (1:1) 11.15 um perturbation at 48 h in HEPG2 (Carcinogenome)
